# gata3 22922362 treg cd4poscd25posyfppos lof mouse gpl8321 gse39864

Organism: Mus musculus
Source: Enrichr library TF-LOF Expression from GEO
Set type: genes differentially expressed after knockdown, knockout, mutation or overexpression of the named gene
Resource: http://www.ncbi.nlm.nih.gov/geo/

Up-regulated or higher (376):
1110059E24Rik, 2310010J17Rik, 9530068E07Rik, Abat, Abhd4, Acadl, Acp1, Acsl1, Actg2, ADSS, Aebp2, Agfg1, Ahi1, Ahnak, Ak2, Aldoc, Aprt, Arid5a, Art3, Asrgl1, Ass1, Atad3a, Atp5f1c, Atp5if1, Atp6v1a,
Atp9a, Aurkb, B3gnt2, B4galt6, Baiap3, BC021614, BC027231, Bcap29, Bcs1l, Bik, Blmh, Blvra, Bmp2k, Bmp7, Bola2, Bscl2, C1qbp, C80171, Cacng6, Ccdc88c, Ccnb1, Cd22, Cd300a, Cd38, Cd52,
Cd5l, Cd74, Cd9, Cdc6, Cdh17, Cdk5r1, Cdk7, Cemip2, Cirbp, Cks2, Clcn5, Clec4g, Clec4n, Cndp2, Commd4, Commd5, Comtd1, Cox5b, Cox6b1, Cox6c, Cpq, Creb3, Crmp1, Crybg3, Cs,
Ctps1, Ctse, Cxcl10, Cxcr5, Cyb5r3, CYHR1, Cyp3a13, D5Ertd579e, Ddrgk1, Ddx54, Dennd2d, Dhx9, Dnajb11, Dnajc27, Dnase1l1, Doc2b, Dpp4, Drc1, Dscam, Dtl, Dusp1, Dusp6, Dynlt3, E430024C06RIK, Ebpl,
Eci3, Edil3, Eif2ak1, Eif3i, Eif4a1, Eif4b, Elovl3, Emc2, Endod1, Eno1, Eno1b, Epn1, Erp44, Etf1, Etfa, Etfb, Ets1, Ezh2, F2rl1, Fabp5, Fabp9, Fam98c, Fbxw7, Fcgbp, Fdx1,
Fignl1, Flna, Foxk2, Fus, Fyn, G3bp2, G6pc3, Gas5, Gcnt1, Gcsh, Gm14295, GM3601, Gm6756, Gmppa, Gna13, Gng10, Golim4, Got2, Grina, Grk6, Gstt2, Gsr, Gzmb, H2-Oa, Haus3,
Hipk2, Hnrnpab, Hpcal1, Hpgd, Htatip2, Ifitm2, Ifna7, Igf2os, Il3, Il6, Ipo5, Irag2, Itga6, Itgb3bp, Jdp2, Elk3, Kif1b, Klhdc2, Klhl5, Krt6b, Ksr1, Lamc3, Larp1b, Lce1a2, Ldlrad4,
Leprot, Lgals1, Lgalsl, Lime1, Limk1, Lmnb1, LOC100505009, Lratd1, Lrpap1, Lta, Ltv1, Luc7l2, Lyl1, M6pr, Mad2l1, Marcksl1, Mbd2, Mbip, Mcpt1, Med16, Mettl27, Mfsd1, Mfsd6, Mpc1, Mrpl17,
Mrpl28, Mrpl48, Mrpl52, Mrps16, Mrps5, Msh3, Mtap, Mthfd2, Mxd4, Myb, Myo1g, Myo5a, Naa10, Nab1, Ncam1, Ndufa11, Ndufaf7, Ndufc1, Ndufv2, Nek7, Nfs1, Cnp, Nubp1, Nucb2, Nudt14,
Ogfrl1, Otulin, Palm, Panx1, Parn, Pbx4, Pccb, Pecr, Pgk1, Pgls, Phgdh, Pip5k1a, Pitpna, Plac8, Plod2, Plscr1, Pmaip1, Pno1, Pnp, Pnpo, Poglut2, Polr1d, Polr1e, Ppcdc, Ppib,
Ppic, Ppp2r1b, Ppp2r5c, Prdx4, Prkcb, Prpf19, Prss16, Psmd12, Psmd13, Psmd2, Psmd9, Ptch1, Ptpn1, Tns1, Qars1, Qdpr, Rab37, Racgap1, Ralb, Ralgds, Rap1a, Rapgef1, Rbbp7, Rbm3, Rcc1,
Reck, Rexo2, Rilpl2, Riox2, Ripk3, Rnf19b, Rnf32, Rnf43, Rora, Rpa1, Rpia, Rpl28, Rps10, Rrm2, Rrp1b, Rsph3b, Rtn4, Rxra, S100a1, S100a4, S100a6, Samd11, Scg5, Sec14l1, Sec61a1,
Selenoh, Septin9, Serpinc1, Sfxn1, Shmt2, Sin3b, Slamf6, Slc12a2, Slc12a8, Slc19a1, Slc25a24, Slc25a4, Slc2a9, Slc39a11, Slc39a6, Slc39a8, Slc52a2, Slc9b2, Slco2a1, Smdt1, Sntb2, Socs2, Sppl2a, Ssr4, Stt3b,
Sumo3, Tbcd, Tcea2, Tcf19, Tfpt, Tfrc, Tgm2, Thy1, Tiam1, Tk1, Tle3, Tmem126a, Tmem191, Tmem219, Tmem38b, Tnfrsf4, Tnfsf11, Tnfsf14, Tnfsf8, Tomm20, Top2a, Tpk1, Tpt1, Trak1, Trappc1,
Trp53i13, Tspan31, Tspo, Ttc39b, Txndc17, Ube2a, Ufc1, Urm1, Use1, Usf2, Usp36, Vdac2, Vim, Vti1a, Vwa8, Washc3, Wdr43, Whr1, Wipi1, Wls, Xrcc5, Zcchc18, Zfp622, Zfp93, Zglp1,
Znrf2

Down-regulated or lower (272):
2610042L04Rik, 9430015G10Rik, Acss1, Adcy6, Adcy9, Aebp1, Agtpbp1, AI504432, AI506816, Airn, Akr7a5, Ap2a2, Apobr, Aqp9, Arhgef18, Asb13, Atf7ip, Atp1b1, Babam2, Bach2, BC006779, BC016423, Bcap31, Bicd2, Brcc3,
Brd8, Brwd1, C78859, Calm2, Camk4, Cbll1, Cbx2, Ccdc71l, Ccng2, Cd247, Cd7, Cdc37, Cdk2ap2, Chdh, Chtop, Clcc1, Clk4, Cnn3, Cnot4, Cox16, Cp, Crhr1, Csf1, Cspp1, Ctla2a,
Ctnnal1, Czib, D530037H12Rik, Ddit3, Dgcr6, Dip2b, Dph2, DXErtd11e, Dynlt1b, E430014B02Rik, Edrf1, Eif4ebp2, Eif5, Elovl1, Eng, Erc1, Etaa1, Etnk1, Eya4, Fbxl12, Fhip2a, Foxo1, Foxp1, Fsip1, Gabarapl2,
Gcnt2, Glg1, Gnai2, Gnb1, Gng12, Gramd1a, Gramd2b, H2ac25, H2bc4, Haao, Hnrnpa2b1, Hnrnpa3, Huwe1, Ifi203, Ifnar1, Ifng, Ift80, Il7r, Ipo9, Itk, Itm2a, Jade1, Jak1, Jmjd1c, Kansl2,
Kcnj8, Kdm5b, Klf3, Klf7, Klra12, Klrg1, Kmt2a, Kpna4, Ldlrad4, Lef1, LOC100505278, LOC640746, Ly6c1, Lysmd3, Lztr1, Macf1, Magt1, Map3k3, Mapk14, Mcoln3, Mef2a, Mettl3, Mfn1, MGC7817, Mllt3,
Mrps11, Ms4a4c, Mycbp2, Nadk, Ndufa12, Nedd4, Nedd9, Neurl1a, Nfe2l3, Nfx1, Nr3c1, Sf1, Nrip1, Nrp1, Nt5c3, Nt5c3b, Id3, Orc4, Otud5, Oxr1, Papola, Pag1, Pcdha10, Pcid2, Pcmtd2,
Peli1, Penk, Pex6, Pfdn5, Phf1, Phip, Pip5k1b, Pja1, Pknox1, Pole4, Ppm1b, Prkd3, Prodh, Prpf38b, Prpf4b, Ptprf, Rapgef6, Rbl2, Rbm14, Rbm39, Rbm6, Rbms2, Rcn2, Rcor1, Reg3b,
Rev1, Rexo4, Rfk, Rftn2, Rgl3, Rnf103, Rnf114, Rnf166, Rorc, Rps15a-ps6, Samhd1, Samsn1, Sell, Sema3b, Senp2, Septin4, Septin6, Serinc3, Serp1, Serpine2, Sesn3, Set, Spp1, Sh2d1a, Sir2l1,
Sirt1, Slc12a6, Slc25a51, Slc27a4, Slc2a3, Slc31a2, Slc35d1, Slc45a2, Slc7a2, Slco3a1, Smc4, Smc5, Smc6, Soat1, Sorcs2, Sox4, Srpk1, Srsf7, St3gal6, St8sia4, Stxbp2, Tasp1, Tbata, Tbc1d1, Tbx21,
Tgfbr1, Tgfbr2, Tirap, Tktl1, Tle4, Tlk2, Tlr7, Tmed7, Tnxb, Tor1aip2, Tox4, Trim12a, Trim59, Trio, Tspan13, Tssk2, Ttc28, Ttc3, Txk, Tyro3, Ube2e3, Ube2h, Ubr4, Ufsp1, Usp34,
Vamp4, Vcf1, Vpreb1a, Vps41, Wdr26, Wnt3, Wnt8b, Xpo1, Yme1l1, Ythdc1, Yy1, Zbtb16, Zbtb48, Zc3h10, Zfp101, Zfp2, Zfp281, Zfp292, Zfp574, Zfp638, Zfp930, Zw10

Study: GSE39864
